# BRD-A02481876_Importazole_LOVO_6.0_h_60.0_um

Organism: Homo sapiens
Source: Harmonizome dataset LINCS L1000 CMAP Signatures of Differentially Expressed Genes for Small Molecules
Set type: small molecule perturbation
Association: gene-small molecule associations by differential expression of gene following small molecule perturbation
Measurement: gene expression by L1000 assay

Increased expression (104):
- 1060P11.3
- ATF3 (activating transcription factor 3)
- AZGP1 (alpha-2-glycoprotein 1, zinc-binding)
- BBLN (bublin coiled coil protein)
- BGN (biglycan)
- BHLHE41 (basic helix-loop-helix family member e41)
- BTG1 (BTG anti-proliferation factor 1)
- BTG2 (BTG anti-proliferation factor 2)
- CCL18 (C-C motif chemokine ligand 18)
- CD52 (CD52 molecule)
- CHI3L1 (chitinase 3 like 1)
- CIRBP (cold inducible RNA binding protein)
- CLEC7A (C-type lectin domain containing 7A)
- COL1A1 (collagen type I alpha 1 chain)
- CSTA (cystatin A)
- CXCL2 (C-X-C motif chemokine ligand 2)
- CXCL8 (C-X-C motif chemokine ligand 8)
- CYP1B1 (cytochrome P450 family 1 subfamily B member 1)
- DAP (death associated protein)
- DCN (decorin)
- DDIT3 (DNA damage inducible transcript 3)
- DDIT4 (DNA damage inducible transcript 4)
- DLK1 (delta like non-canonical Notch ligand 1)
- DNAJB1 (DnaJ heat shock protein family (Hsp40) member B1)
- DPYSL3 (dihydropyrimidinase like 3)
- DUSP1 (dual specificity phosphatase 1)
- DUSP2 (dual specificity phosphatase 2)
- EGR1 (early growth response 1)
- EGR2 (early growth response 2)
- EGR3 (early growth response 3)
- EIF5A (eukaryotic translation initiation factor 5A)
- FHL1 (four and a half LIM domains 1)
- FHL2 (four and a half LIM domains 2)
- FOSB (FosB proto-oncogene, AP-1 transcription factor subunit)
- FOSL1 (FOS like 1, AP-1 transcription factor subunit)
- GADD45A (growth arrest and DNA damage inducible alpha)
- GADD45B (growth arrest and DNA damage inducible beta)
- GPX3 (glutathione peroxidase 3)
- HERPUD1 (homocysteine inducible ER protein with ubiquitin like domain 1)
- HMGCS1 (3-hydroxy-3-methylglutaryl-CoA synthase 1)
- HOPX (HOP homeobox)
- HSPA1A (heat shock protein family A (Hsp70) member 1A)
- HSPA6 (heat shock protein family A (Hsp70) member 6)
- HSPB1 (heat shock protein family B (small) member 1)
- ID1 (inhibitor of DNA binding 1)
- IER3 (immediate early response 3)
- IFRD1 (interferon related developmental regulator 1)
- INHBA (inhibin subunit beta A)
- JUN (Jun proto-oncogene, AP-1 transcription factor subunit)
- KCTD5 (potassium channel tetramerization domain containing 5)
- KLF2 (KLF transcription factor 2)
- KRT17 (keratin 17)
- KRT18 (keratin 18)
- KRT7 (keratin 7)
- LUM (lumican)
- MAF (MAF bZIP transcription factor)
- MAFB (MAF bZIP transcription factor B)
- MAFF (MAF bZIP transcription factor F)
- MAGEA3 (MAGE family member A3)
- MAGEA6 (MAGE family member A6)
- MAP1LC3B (microtubule associated protein 1 light chain 3 beta)
- MCL1 (MCL1 apoptosis regulator, BCL2 family member)
- MMP7 (matrix metallopeptidase 7)
- MSMB (microseminoprotein beta)
- NFIL3 (nuclear factor, interleukin 3 regulated)
- NFKBIA (NFKB inhibitor alpha)
- NR4A2 (nuclear receptor subfamily 4 group A member 2)
- NUPR1 (nuclear protein 1, transcriptional regulator)
- OSER1 (oxidative stress responsive serine rich 1)
- PCBP2 (poly(rC) binding protein 2)
- PHLDA2 (pleckstrin homology like domain family A member 2)
- PLAT (plasminogen activator, tissue type)
- PLAU (plasminogen activator, urokinase)
- PMAIP1 (phorbol-12-myristate-13-acetate-induced protein 1)
- PMP22 (peripheral myelin protein 22)
- PPP1R15A (protein phosphatase 1 regulatory subunit 15A)
- PRAF2 (PRA1 domain family member 2)
- PTGS2 (prostaglandin-endoperoxide synthase 2)
- RARRES1 (retinoic acid receptor responder 1)
- RGS2 (regulator of G protein signaling 2)
- RHOB (ras homolog family member B)
- S100A2 (S100 calcium binding protein A2)
- SCAND1 (SCAN domain containing 1)
- SCG2 (secretogranin II)
- SDC4 (syndecan 4)
- SFN (stratifin)
- SOX4 (SRY-box transcription factor 4)
- SOX9 (SRY-box transcription factor 9)
- SPARC (secreted protein acidic and cysteine rich)
- SRSF6 (serine and arginine rich splicing factor 6)
- SRSF7 (serine and arginine rich splicing factor 7)
- TAGLN2 (transgelin 2)
- TENT5A (terminal nucleotidyltransferase 5A)
- THBS2 (thrombospondin 2)
- TMEM45A (transmembrane protein 45A)
- TNFAIP3 (TNF alpha induced protein 3)
- TNFRSF12A (TNF receptor superfamily member 12A)
- TNIP1 (TNFAIP3 interacting protein 1)
- TOB1 (transducer of ERBB2, 1)
- TSC22D3 (TSC22 domain family member 3)
- TUFT1 (tuftelin 1)
- VAV3 (vav guanine nucleotide exchange factor 3)
- VCAN (versican)
- VIM (vimentin)

Decreased expression (58):
SLC1A3 PFN2 SASH1 VSNL1 RGL1 TIPARP SYNCRIP ADAM10 TCF4 USP7 PPP2CB GPRC5A FOXJ3 TP53BP2 NEFH GTF2E2 PAXIP1 GALNT12 PLAC8 SHROOM2 UBL3 HOXC10 MRTFB LEF1 KANK2
LBR EXOSC4 GALC RREB1 CDK19 B4GALT5 KCNK1 ENDOD1 MET MAP3K4 PBK PUDP LMO2 LAMC1 RAPGEF2 CRABP2 ERBB3 CEACAM6 REV3L PSD3 KIF14 CENPF UBE3C ROCK2 FKBP1B
HERC1 CLTC AFF1 ARFGEF1 OLFM1 ADAM9 TCL1A MYC
